Silenced gene: NUP214
Species: Homo sapiens
Database: CM4AI KOLF21J CRISPRi Gene Perturbation Atlas, Harmonizome

Up-regulated genes (258):
ABCC11, ABCG4, ACR, ACSBG2, ACYP1, ADGRD1, ADRB2, AGBL5, AKNAD1, ALKAL2, ANKRD40CL, ANKRD53, ANKS4B, ARHGAP15, ARHGDIB, ARMCX5-GPRASP2, ASIC4, ASL, ATOH1, B3GALT5, BATF2, BFSP2, BMX, C11orf91, C19orf38,
C9orf43, CABCOCO1, CACNG2, CACUL1, CAGE1, CAMK2A, CCDC17, CCDC191, CCDC87, CCR3, CCR6, CD48, CD70, CDK1, CDKN2A, CFP, CKM, CLDN9, CLEC19A, CLPP, CNTN6, COL24A1, CPLX1, CRACD, CRYBB3,
CSAG3, CSF1R, CTRL, CXCR5, CYP3A7, CYP4A22, DBF4, DBH, DDB2, DDIT4L, DMRTC1, DUSP13B, DUSP29, EDARADD, ELFN2, ENTHD1, EPB42, EPN1, ERVW-1, ETV7, FAM135B, FAM153A, FAM156B, FAM167A, FGF16,
FGF20, FIMP1, FOLR1, GABRA1, GABRR1, GAPDHS, GBP3, GEMIN4, GIP, GMPPA, GNG5B, GNG8, GNPTAB, GOLGA8H, GOLGA8N, GPD1, GPR12, GRIN1, GULP1, GVQW3, H2BC1, HEPACAM, HLA-DOB, HLF, HOXC9,
HPCAL4, HSD17B13, HSD17B3, HTR1B, ICAM5, IFI30, IRF9, ITGA11, ITPR2, JPH4, JSRP1, KCNB2, KCNH3, KCNV1, KIF19, KLB, KLHL31, KLHL38, KLHL9, KLRB1, LBHD1, LMOD3, LOC101929614, LOC124902436, LRRC10B,
LRRTM1, LSM11, MAFF, MAGEA12, MAP4K1, MBTD1, MBTPS2, MDFIC2, MED13L, MEGF10-DT, MEIS1, MEOX2, MMP19, MORN5, MSANTD1, MSR1, MTERF3, MUC17, MYH15, MYLK2, MYOZ2, MYPN, MYZAP, NANOS3, NBPF8,
NENF, NLRP10, NLRP3, NOX3, NPIPA2, NPIPB4, NR4A3, NSUN5, NXPH3, OOSP3, OR11G2, OTOR, P2RX6, PABPC1L2B, PBX4, PCDHA3, PCDHGB5, PDCD1LG2, PDE7B, PDZD2, PEAK3, PI16, PIGA, PIGZ, PITX3,
PLXND1, PPIB, PRB1, PRODH, PRPSAP1, PRSS21, PTPRN2, RAB36, RASSF3, RBM20, RBM24, RGPD3, RNF208, ROR1, RPP30, RSPO3, RTN4RL1, RTP1, S100A10, SACK1A, SEMA3D, SERPINA5, SERPINB4, SEZ6L, SH2D7,
SH3TC2, SLC17A8, SLC8A3, SLC9A2, SLC9C2, SLCO2A1, SLITRK1, SMIM23, SMIM29, SORBS1, SOWAHD, SPATA25, SPDYE2B, SSUH2, STAC2, STARD8, SUGP1, SYNM, TAF1L, TAS2R30, TBX3, TCAP, TCF20, TENM3, TEX54,
TM4SF19, TMEM139, TMEM236, TMPPE, TMPRSS11F, TMPRSS3, TNFSF13, TNFSF15, TPPP, TPSB2, TRPC6, TRPV3, TTLL10, TWIST1, TXLNB, UBE3C, UMODL1, UNC80, UPK1B, USP50, VAT1L, VAV1, VKORC1L1, VXN, WDR24,
ZAN, ZDHHC11B, ZNF324B, ZNF385B, ZNF438, ZNF556, ZNF841, ZSCAN31
